# BOC

Organism: Homo sapiens
Source: Harmonizome dataset LINCS L1000 CMAP CRISPR Knockout Consensus Signatures
Set type: gene perturbation
Association: gene-gene associations by differential expression of gene A following perturbation of gene B
Measurement: gene expression by L1000 assay

BOC cell adhesion associated, oncogene regulated. The protein encoded by this gene is a member of the immunoglobulin/fibronectin type III repeat family. It is a component of a cell-surface receptor complex that mediates cell-cell interactions between muscle precursor cells, and promotes myogenic differentiation. Alternative splicing results in multiple transcript variants encoding different isoforms. [provided by RefSeq, Sep 2014] (NCBI Entrez Gene Database, 91653)

Increased expression (249):
FIS1, SEMA3C, XPO7, S100A8, KRT7, LTF, MFAP5, ALDH1A1, RRS1, KRT19, ADAMTS1, HERPUD1, PALLD, DEFB1, FXYD3, IGFBP6, DEPP1, AREG, NEDD9, AKAP12, PERP, SYNGR3, LCN2, IGFBP2, XIC,
CXCL5, IRF6, BIK, NT5E, VCAN, CTSS, RGCC, TRIM16, PSAP, MLF1, COX7A1, MAL, TNFAIP3, KRCC1, ELF3, CALB1, CAPNS1, CSTA, ZNHIT1, ADH1B, ZBED2, SLC4A1, S100A9, EPCAM, IRF4,
ADA, PRMT1, TGM2, DCN, KLF5, HIVEP2, CD9, PLCB1, ZKSCAN1, ETHE1, LAMC2, TACSTD2, ELK3, IVNS1ABP, LMCD1, GNAS, ISLR, SYT1, MDK, GALNT3, SLC2A1, PDAP1, KRT13, BEX4, DSP,
ITGB4, SFRP1, TADA2A, RBKS, TAC1, STEAP1, MCOLN1, THBS2, BHLHE41, EYA2, POLR2J, MMP7, GYPC, FEZ1, CRIP1, SCNN1A, FOLR1, SYNE3, FAM171A1, ATF3, LTBP2, S100A7, BIRC3, CLDN7, UCHL1,
GPRC5A, EHF, TAX1BP3, TP53I3, CD59, JCHAIN, SORBS2, BUD23, VWA8, SLPI, AP1S1, HLA-DQA1, LBH, ARHGEF3, RNF144A, OPTN, SERPINB6, ESRP1, GPX3, PLBD1, SEM1, TSPAN1, SFRP4, FKBP1B, PLAU,
CCN5, MME, PEA15, TPD52L1, ARPC1B, BUD31, CEL, SPARC, BTG2, POLDIP2, RFC2, ALDH3A1, ITK, EML1, CRK, UBE2H, COCH, RAB11FIP1, IL1B, CDC20, INHBA, LEF1, ENPP2, MXRA7, KRT18,
STYXL1, RRAS, ECI2, AHSP, TWF2, SUGCT, TSPAN31, FPGS, PTBP3, MYO5C, ID1, LPXN, TMEM50B, MAGEA3, CARMIL1, TPM2, MYCL, SIAH2, FOSB, FBLN5, MRPS16, NAGK, STAT4, HCLS1, PSMB9,
ZNF430, MYO1D, HSPH1, AKAP8L, FILIP1L, PRELP, WFDC2, DRC9, HSPA1A, WIPI1, CEP68, PHLDA1, FBN1, TSPYL5, MRPS12, PLAUR, STON1, ITGA6, CLCA2, C3, ARPP19, HECA, SPRED2, ALDH5A1, DGKA,
TNFSF10, CCR2, ARPC1A, KIAA0040, PPID, COG5, MNAT1, SPINT2, SINHCAF, SGCE, DAZAP2, ODC1, STX8, PREPL, QPCT, RARRES1, ENSA, FGF9, MSMO1, KIFAP3, EFEMP1, ECM2, FRMD4B, DACH1, FABP4,
GPX2, ELP5, MS4A6A, HACD1, LAMP3, PIK3CA, FOXG1, HMGA1, TNS1, HTR2B, SMARCD2, POMZP3, TRIM38, PRKCH, GABARAPL1, CSGALNACT1, EMX2, MARCHF2, CTSK, ACP1, EPB42, GRAMD2B, COPS6, CARHSP1

Decreased expression (249):
CXCL14, HS2ST1, TIMM22, BEX1, DNAJA3, CHI3L1, OLFM1, NAV2, CLEC2B, S100A4, HAL, DDAH1, GSTM3, LSM5, TMED5, ABCD3, NOTCH2NLA, ARHGAP29, AGAP1, TPSAB1, PPARGC1A, RNF128, DDX21, CPS1, FOXF1,
GAL, PLOD2, CGA, TSPAN3, PPT1, APOB, BTK, CPE, DKFZP586I1420, ORM1, SUB1, RPS4Y1, PRKCB, F3, SUPV3L1, MEN1, PLIN2, P3H2, SLC75A1, DYNC1LI2, ATP1A2, AGPAT5, SLC35D1, CLCN4, ADCY1,
ZDHHC6, H2AZ2, NPTX2, FRS2, ENPP1, MATN2, SKIC2, DLK1, KIF1A, CTSG, EPHA4, CNPY3, HNRNPK, AGT, MT1M, NECTIN3, RTN2, CD69, IPO13, GABRE, TAF5, MT1E, SLC39A8, VPS28, SATB2,
RXRA, A2M, TFPI, CCT5, ST3GAL6, KRT2, LGR4, YTHDF1, SAMSN1, VNN1, TNC, SPRY4, PHGDH, SCAF4, IRX5, HOPX, PID1, PMEL, DGCR8, ADCY9, CYP2B6, ASCL1, TIMP1, APMAP, PLCB3,
WSB1, CDC7, LGALS13, HSPB8, HK2, FASN, ZBTB20, HSPA9, DSG1, LYZ, FGFR1, MAOA, IMPA2, CXADR, SFTPB, CTBP1, NEFM, GNG12, HAMP, EMP3, HDC, CDH10, MBOAT7, MARCKSL1, RABGGTB,
CTSA, LRP8, SPRY2, GPR37, CALCA, TMEM164, CEBPA, RYR3, AHSG, TARDBP, ANXA10, PTPRD, HNRNPA1, LRP2, FUT1, OPHN1, TOR1A, IGFBP1, TSPO, PTP4A2, DSC1, HIP1R, APOA2, FGG, TENT5A,
CCNL2, LPCAT1, CYP39A1, NUP107, MAPT, SLC6A1, MYL1, NUP160, PDZK1, RGS4, ZNF160, KRT10, CD40, GUSB, MAPK8IP3, SRSF6, MT1H, POLR3G, HSD17B2, RET, PAPSS2, MTARC1, IL1RAP, GOLGA8H, SLC38A1,
DHX15, KBTBD11, AGRN, GNMT, CLCN7, LORICRIN, KIF5B, ERLIN1, CNTN1, APOC3, UGT2A3, RASGRP2, MSANTD2, APOC2, LMO3, SLC6A3, PIPOX, AKAP8, APOD, GGCT, HNRNPH1, SERPINC1, ACSL1, SFTPC, MT3,
NFATC3, SCAND1, ENC1, RAD21, CACNA2D2, GLA, WASHC4, BRINP1, C4BPA, ETV5, SLC4A2, UBR4, ICMT, RPS28, BCHE, GALC, FAM234B, CLEC1B, PARM1, MCFD2, GSS, GAREM1, FUBP1, COQ9, NKX2-1,
SIKE1, PBLD, THPO, SALL1, ACSL5, SELENOF, PDPK1, SLC9A6, SWAP70, RUBCNL, ENTPD5, AZU1, HNRNPA3, CYP2A6, CALML3, ARNT2, CNN3, CITED1, TNPO1, SGCG, GPC5, KCNQ2, SMPDL3A, LY6E

Link: https://ncbi.nlm.nih.gov/gene/91653
